Fanconi Anemia iPSCs GSE57826
Homo sapiens, Enrichr library RNA-Seq Disease Gene and Drug Signatures from GEO

Study: GSE57826
Set type: genes differentially expressed between conditions of a GEO RNA-seq study
Resource: http://www.ncbi.nlm.nih.gov/geo/

Up-regulated or higher (498):
SF1, SRRT, RPL23AP42, SCNN1A, RPL41, U2AF2, WBP11, CCT6A, NDUFA9, GTPBP4, POU5F1, ILF3, IPO4, B3GALT5, DHX30, UBC, CD2BP2, BRD2, YBX3, HSPD1, ATP1A1, YBX1, RPL38, OAZ1, PCBP2,
SPPL3, CDK4, METAP2, FEN1, TMSB10, RPS29, ATF4, SMG5, ATP2A2, RANBP1, MARCKSL1, TMBIM6, STRAP, SSB, NUCLEOLIN, ALDOA, THRAP3, PABPC4, DHX37, H3-3A, RBM3, HNRNPU, HNRNPA0, TPT1, PTPN11,
PUF60, PRPF19, CNBP, KMT2D, CD24, MFGE8, WNK1, EEF1A1, RPL7A, HNRNPL, FUBP1, HNRNPD, DDX5, EFTUD2, PTMA, RPL9, RPLP2, ACTB, ZWINT, MAZ, ANKLE2, CCND1, TRAF4, ARPC3, POLR2A,
RPS5, RPS28, CTTN, TRA2B, HNRNPF, EIF4B, UBAP2L, SRSF5, BZW1, RPL36, RAB7A, AC010970, ATP5F1B, LARP1, EEF2, PES1, RPS16, RND3, MIF, GCN1, ILF2, ANKRD11, HNRNPR, HNRNPH1, CD63,
KHDRBS1, UBE2C, PHB2, OAZ2, LAMP1, DBN1, RPL28, TUBA1B, CCT2, SNRPD2, SUPT6H, TUBA1C, SUPT5H, CIRBP, RACK1, EWSR1, LOC102724594, GPR176, CALR, LDHB, H2AZ1, DEK, PSMD11, SNRNP200, UNC119B,
COX7C, EIF3B, NACA, POFUT1, DDB1, PSMB4, CCNL2, PDGFA, RCC2, POLE, EIF5A, TFDP1, RPL32, ALYREF, WDR45B, NUCKS1, FSCN1, CFL1, APEX1, TARDBP, DDX24, ARF3, NME2, RPL13, NSD1,
PA2G4, ARL6IP1, B3GNT7, FAM168B, MYL6, RPS7, SRSF9, SNRPD3, SAFB, ZNF532, PPIA, HCFC1, FOXM1, UCHL1, ENAH, UBE2G2, PUS1, EIF3C, BSG, RPLP1, GATAD2A, DDX42, PNN, TLE5, NOLC1,
HNRNPC, SMARCA4, TMPO, FTH1, EMG1, RAD23B, WDR6, RPL10, DYNC1LI2, TMA7, ACIN1, FASN, RPL22, EIF3I, TPM3, CHSY1, C19orf48P, EIF4G2, GPX1, SLC25A6, MCM3, PSMD2, LMNB2, KDM2B, TUBA1A,
JPT1, EZR, MCRS1, NASP, SAP18, POM121, SEPHS1, EIF4A1, RSRC2, RPS18, MYL6B, POM121C, RPL35A, TAF1D, HNRNPM, RPS3, RPL34, PFKM, HMGN2, NAP1L1, TKT, SHMT2, RPLP0, RBM25, RPL37,
EIF1AX, HNRNPDL, RPL24, CPSF6, CHAF1A, G3BP1, PMEL, BCAT1, TSR1, TUBB6, SLC25A3, MT-ND3, ATP5F1A, CS, VCP, ENO1, MFN2, PPM1G, PLK1, DDX23, MRPL51, TMSB4X, RPS19, TNPO2, SFPQ,
EMC10, RPS15A, CCAR2, RPS21, PEG10, HDGF, ZNF207, RPS17, RPL5, CA11, PTGES3, TCF7L1, SRRM2, TNFRSF10B, RPS2, RPSA, MT-CO3, UNG, PSMC3, RHOA, RPS25, MARS1, RPS4Y1, MLF2, PFDN5,
RPL18A, SNRNP70, TOMM20, UQCRH, PEBP1, PHB1, CDK2AP1, PSPC1, CAPRIN1, RPS4X, TOMM40, CYCS, OTUB1, AC004057, PSMD3, PABPN1, HNRNPK, RPL31, MLEC, SON, ANP32E, PTMS, FUS, PRDM14, AK4,
NCAPD2, KPNA2, HNRNPA2B1, PKM, ZNF384, SELENOW, RBM8A, RNPS1, TACC3, EEF1D, BAX, RPS14, RPL6, RPS8, RPS10, SRSF6, CSNK1D, DDX3X, TDG, MCM2, RPL8, RPS26, RPL37A, COX4I1, CNOT12,
CHD4, HSP90AA1, FKBP4, TROAP, RPL13A, FAU, DDX39B, UBA52, RPL27, RPS9, CLUH, TEAD4, RPL10A, HNRNPA1, NES, TRIM28, KRT18, NUDC, SSRP1, EIF4A3, TPI1, RPL27A, SRSF3, RPL23, ARPC4,
RPL19, EIF4G1, ERP29, ESYT1, DENR, AEN, YTHDF1, AP3D1, PFN1, RPL4, RPS6, GSTP1, OS9, USP5, KPNB1, PSMC5, SNRPF, HMGA1, H2AX, HSP90AB1, TERF1, CBX5, CPXM1, EIF3A, HMGB1,
CKAP4, CELF1, UPF1, KRT8, DHX9, TXNRD1, CDC20, HMGA2, MIDN, HNRNPA3, RPL12, RPL29, PGK1, NOC2L, CD9, NPLOC4, MGST1, HSPA8, ATN1, NME1, PRDX2, NOP2, NSUN2, SRP9, NPM1,
PGAM1, AP2M1, DDX54, EIF4H, SF3B2, SAE1, NLRP2, CNPY2, MMP14, PGD, RPL18, SYNCRIP, CXCL5, MCM5, SART3, SMARCD1, CCND2, TMED2, RBM4, PCDH1, HNRNPUL1, ANAPC5, HNRNPAB, PGAM5, RAC1,
L1TD1, RPL15, CDCA5, RPL3, MCM7, PCBP1, UBTF, MYBL2, DDX21, RPS15, RPS11, PTBP1, TUBB, SINHCAF, NOP56, CDC37, SRSF2, PXN, MAT2A, ATP5MC3, RPS12, CBX3, CALM2, RNF10, RCC1,
RPL35, UBE2I, ACTG1, ADRM1, RPS27, M6PR, UBE2N, RAN, PRMT1, RBMX, NACC1, DPPA4, CPSF7, CLDN6, MDK, GNB1, USP22, SET, CCT5, RAPGEF1, PPP2R1A, XRCC6, MCM4, RPL14, CTNNB1,
SREBF1, COL1A1, SERBP1, MDH2, KHSRP, SRSF1, RPL11, DDX11, YWHAG, ATP5MC2, SLC38A1, COX6A1, CCT3, PHC1, PFAS, MDM2, EEF1G, SNRPB, TUBB4B, SMPD4, NONO, PRR13, H3-3B

Down-regulated or lower (498):
AASS, ABCB6, ABCC1, ABHD12B, AC007325, ACACA, ACTC1, ACTN1, ACTN4, ACVR2B, ADAM10, ADAM19, ADCY2, ADGRL2, ADM, AEBP1, AGRN, AJUBA, AKAP12, ALDH18A1, ALPL, AMOTL2, ANTXR1, APLP2, APOE,
APP, ARFGEF3, ARRB1, ARSL, ASAH1, ATP1A2, ATP1B3, ATP2B4, ATXN3, AUTS2, AXL, BAMBI, BCAM, BCAR1, BLTP1, BUB1, C13orf42, CA14, CACNA2D2, CACNG7, CADM4, CALB1, CALU, CANX, CCN1,
CCN2, CCT4, CD46, CDH1, CDH2, CDHR1, CDS2, CEBPZ, CELSR2, CELSR3, CEMIP2, CER1, CERS2, CERS4, CGN, CGNL1, CHD2, CHPF, CITED2, CLTC, CLU, CNOT1, CNTNAP2, COCH, COL11A1,
COL18A1, COL1A2, COL2A1, COL4A1, COL4A2, COL4A5, COL4A6, COL5A1, COL5A2, COL6A1, COL6A2, COLGALT1, CORO2A, CPD, CRIPTO, CRTAP, CST1, CTD-2311M21, CTSC, CTSV, CUZD1, CXCL12, CYP2S1, DACT1, DCHS1,
DCLK1, DHCR24, DHCR7, DIDO1, DMTF1, DNMT3B, DPYSL3, DSG2, DST, DYNC1H1, ECE1, ELOVL5, ENTPD4, EP300, EPB41L2, EPHA1, EPHA2, EPHB4, EPHX1, ERBB2, ERGIC1, ERLIN1, EXT2, F11R, FAAH,
FADS1, FADS2, FANCA, FAT1, FBLN1, FDFT1, FERMT2, FGF17, FGFBP3, FGFR1, FGFR2, FGFR4, FKBP10, FLNA, FLNB, FLT1, FN1, FOXH1, FRAS1, FRAT2, FSTL1, FZD5, FZD7, GABBR1, GABRP,
GAL, GALNT17, GALNT2, GANAB, GARS1, GCNT2, GFPT2, GJA1, GJC1, GLDC, GLG1, GNAS, GOLGA2P7, GPC3, GPC4, GPR37, GPRC5B, GPT2, GRM4, GRN, H1-0, HADHA, HAS2, HAS3, HHLA1,
HLA-B, HLA-C, HMCN1, HMGB1P5, HMGCR, HSD17B4, HSPA5, HSPG2, HTR7, HUWE1, HYOU1, IARS1, IARS2, ID3, IDH1, IDO1, IFIT2, IFITM1, IFITM3, IGF1R, IGF2R, IGFBP2, IGLON5, IGSF3, IL17RD,
INHBE, INSR, IPO5, IQGAP1, IQGAP2, ITGA5, ITGAV, ITGB1, ITGB1P1, ITGB5, ITM2C, ITPR3, ITPRIP, IVNS1ABP, JADE1, JMJD1C, KCNK5, KDR, KIAA0319L, KIAA1328, KIF1A, KIF1B, KIF21B, KLHDC7A, KMT2A,
L1CAM, LAMA1, LAMA5, LAMB1, LAMB2, LAPTM4A, LAPTM4B, LARGE2, LARP7, LARS1, LDLR, LGR4, LIPA, LITAF, LOXL2, LPCAT1, LPCAT4, LRIG1, LRP5, LRP8, LRRC8A, LRRC8D, LRRK1, LRRN1, LTBP4,
MACF1, MAGED4B, MAN2A1, MAVS, MBTPS1, MDN1, MEIS3, MEST, MFAP4, MGAT5, MIA3, MICAL1, MKI67, MMP15, MPZL1, MRC2, MSH6, MSN, MT-ATP6, MT-CO2, MT-CYB, MT-ND1, MT-ND2, MT-ND4, MT-ND4L,
MT-ND5, MTRNR2L1, MTRNR2L10, MTRNR2L12, MTRNR2L4, MTRNR2L6, MTRNR2L8, MYC, MYCN, MYH9, MYL9, MYO10, MYO18A, MYORG, NADSYN1, NECTIN1, NECTIN2, NFE2L1, NFE2L3, NID1, NLN, NME4, NOMO3, NOTCH3, NPC1,
NR6A1, NRP2, NT5C2, NUP205, OBSCN, OGT, OLFM2, OTX2, P2RY1, P3H1, P4HB, PABPC1, PAM, PBXIP1, PCCA, PCDH10, PCDH18, PCDHGC3, PCK2, PCSK9, PDIA3, PDIA6, PDPR, PERP, PGM1,
PGRMC1, PIM1, PIPOX, PKD1, PKDCC, PLCXD1, PLD3, PLEC, PLOD1, PLPP2, PLPP3, PLTP, PLXNA1, PLXNB2, PLXND1, PNPLA6, PODXL, PPIB, PPP1R10, PPT1, PRCP, PRELP, PRRC2A, PRRC2C, PRSS8,
PSAP, PSEN1, PTGIS, PTK7, PTPN13, PTPRD, PTPRF, PTPRG, PTPRK, PTPRS, PTPRU, PTPRZ1, PTTG1IP, PXDN, QSOX1, RAB17, RAB3B, RAP1GAP2, RDH11, RGMB, RHBDF1, RIMS3, RNF213, ROBO1, RP11-572P18,
RPL39, RPL39L, RPL7, RPL9P8, RPN1, RPS27A, RPS3A, RRBP1, RTN3, RUSF1, SALL2, SALL4, SCD, SCGB3A2, SDC2, SDC3, SEC11A, SEC14L1, SEL1L3, SELENON, SEMA3F, SEMA4B, SEMA4C, SEMA5A, SEMA6A,
SERINC3, SERINC5, SERPINE2, SERPINH1, SETD5, SEZ6L2, SF3B1, SFRP1, SFRP2, SGPL1, SH3PXD2B, SHISA5, SLC1A5, SLC25A29, SLC29A1, SLC2A3, SLC35E2B, SLC38A2, SLC39A8, SLC3A2, SLC43A1, SLC52A3, SLC6A6, SLC7A1, SLC7A11,
SLC7A3, SLC7A5, SLIT2, SND1, SNRPN, SNX19, SORL1, SORT1, SOX2, SPARC, SPINT2, SPRY4, SPTAN1, SPTBN1, SQLE, SREBF2, ST6GAL1, STAT5B, STC2, STOM, STT3A, STX16, SULF1, SUMF2, SURF4,
SV2A, SVIL, TEK, TENM3, TFRC, TGIF1, THBS1, TLN1, TLN2, TMC6, TMEFF1, TMEM63A, TNC, TPM1, TRAM2, TRIM71, TSSC2, TTC17, TTN, TTYH3, TUNAR, TXNDC5, TYRO3, UBR4, UBR5,
UGGT1, UGP2, UNC13A, UNC13B, UNC5D, USP28, USP9X, UTRN, VANGL2, VAT1L, VCAN, VCL, VEGFA, VIM, VLDLR, WARS1, XBP1, XYLT1, YEATS2, ZFP36L1, ZMYM3, ZNF185, ZNF217
